Gene set: LJP006 HS578T 3H-geldanamycin-3.33
Species: Homo sapiens
Database: Enrichr library LINCS L1000 Chem Pert
Set type: genes differentially expressed after treatment with a drug or compound
Resource: https://clue.io/

Up-regulated or higher (84):
ALDH2, ARHGEF2, ASNS, ATF3, ATF4, BAG3, BPIFA1, C3, C4BPA, CAPN6, CBS, CCL20, CDK2AP2, CEBPG, CFB, CHAC1, CHORDC1, CHPT1, CRELD2, CRTC3, CTSH, DDIT3, DDIT4, DNAJB1, DNAJB9,
DYRK3, EFEMP1, EFNB2, EPAS1, FCMR, GDF15, GOT1, GPER1, HERPUD1, HLA-DQA1, HMOX1, HSP90B1, HSPA5, HSPA6, HSPA8, HSPH1, HYOU1, IER5, IFRD1, IGHD, IGKV3-20, IGKV4-1, IGL, IGLV2-23, IRS2,
KAT6B, LYN, MANF, MAP1LC3B, NFIL3, NGRN, PCK2, PMAIP1, PPP1R15A, RAD9A, RGS1, RGS2, RPS11, SDF2L1, SFTPB, SGK1, SHMT2, SLC1A4, SLC35B1, SLC38A1, SLC3A2, SLC43A3, SLC7A11, SLC7A5, SPATS2L,
SYBU, THBS1, TMEM176A, TMEM176B, TRBC1, TRIB3, TSC22D3, TSPYL5, XBP1

Down-regulated or lower (53):
- RNH1 (ribonuclease/angiogenin inhibitor 1)
- SFRP1 (secreted frizzled related protein 1)
- TALDO1 (transaldolase 1)
- ELANE (elastase, neutrophil expressed)
- ID4 (inhibitor of DNA binding 4)
- TFF1 (trefoil factor 1)
- VCAN (versican)
- ERLIN2 (ER lipid raft associated 2)
- BST2 (bone marrow stromal cell antigen 2)
- TMEM158 (transmembrane protein 158)
- TM4SF1 (transmembrane 4 L six family member 1)
- DEPTOR (DEP domain containing MTOR interacting protein)
- WNT5A (Wnt family member 5A)
- ADD3 (adducin 3)
- NID1 (nidogen 1)
- GSTM3 (glutathione S-transferase mu 3)
- HOXA5 (homeobox A5)
- ENPP2 (ectonucleotide pyrophosphatase/phosphodiesterase 2)
- AKR1B10 (aldo-keto reductase family 1 member B10)
- BEX1 (brain expressed X-linked 1)
- NPTX2 (neuronal pentraxin 2)
- STAR (steroidogenic acute regulatory protein)
- NID2 (nidogen 2)
- KAZN (kazrin, periplakin interacting protein)
- EEF1A2 (eukaryotic translation elongation factor 1 alpha 2)
- ORC1 (origin recognition complex subunit 1)
- CSGALNACT1 (chondroitin sulfate N-acetylgalactosaminyltransferase 1)
- MAP3K5 (mitogen-activated protein kinase kinase kinase 5)
- DUSP22 (dual specificity phosphatase 22)
- CRIP2 (cysteine rich protein 2)
- DHCR24 (24-dehydrocholesterol reductase)
- NRN1 (neuritin 1)
- PRTN3 (proteinase 3)
- PRAME (PRAME nuclear receptor transcriptional regulator)
- CEP15 (centrosomal protein 15)
- CRIP1 (cysteine rich protein 1)
- SERPINB9 (serpin family B member 9)
- HES1 (hes family bHLH transcription factor 1)
- MAP7 (microtubule associated protein 7)
- SERPINE2 (serpin family E member 2)
- NOTCH2 (notch receptor 2)
- CD200 (CD200 molecule)
- KLK6 (kallikrein related peptidase 6)
- GRB14 (growth factor receptor bound protein 14)
- MARCKSL1 (MARCKS like 1)
- IER3 (immediate early response 3)
- CLIC3 (CLIC family member 3)
- DIRAS3 (DIRAS family GTPase 3)
- SKAP2 (src kinase associated phosphoprotein 2)
- ADGRL2 (adhesion G protein-coupled receptor L2)
- QPCT (glutaminyl-peptide cyclotransferase)
- TIPARP (TCDD inducible poly(ADP-ribose) polymerase)
- FOSL1 (FOS like 1, AP-1 transcription factor subunit)
